MGS819 Murine age20wk heart failing apoE deficient cystamine 1mo v WT GSE25768
Mus musculus, Enrichr library SysMyo Muscle Gene Sets

Study: GSE25768
Set type: genes differentially expressed in disease samples or models against controls
Resource: http://sys-myo.rhcloud.com/

Up-regulated or higher (216):
Hamp, Abcg1, Rnase4, Nedd4, Rapgef4, Pfkl, Scgb3a2, Mrps2, Igfbp4, Postn, Cdo1, Hccs, Slc17a7, Anxa1, Ubxn2a, Flna, Ank, Hnrnpl, Mlf2, Bpifa1, Hspb7, Orm1, B2m, Sorbs1, Tkt,
Cidea, Pygl, Gata4, Mrc1, Dmpk, Apod, Cyp2e1, Zfp36l1, Tpp1, Igha, H2-Q6, Serpinf1, Decr2, Vegfb, Gnai2, Csrp1, Stom, Lyz2, Cyp2f2, Trappc6a, Cd9, C1ra, Scd2, Itgb2, Laptm4a,
Ly86, Ighm, Wfdc2, Nudt4, Timp3, Prelp, Ppbp, Elovl6, Retnla, Scd1, Ltf, Marf1, Bcat2, Ccni, Gpam, Hspb6, Tagln, Lcp1, Pdk2, Vim, Ca3, Msn, Thrsp, Swi5, Prkar2b,
Pygm, Ttc7b, Tle5, Oasl2, Rhob, Fhl1, Cldnd1, Cavin2, Pon1, BC048546, Plekho2, Aldh1a1, Timp2, Lims1, Myot, C1qa, Por, Ifi27, Rbp4, Hp, Rraga, Gpx3, Dynlrb2, Myl9, Shisa5,
Cib2, Phlda3, 2310040G07Rik, Aldh1a7, Cxcl13, Gpd2, Ly6a, Ccn3, Igfbp5, Ptms, Scgb3a1, Tmem163, Sncg, Mt2, Bgn, Ahcyl1, Lgals3bp, Usp8, Acaca, Stard10, Suclg2, Sult1d1, Arl6ip5, Ncstn, Atp1a1,
Ighg2c, Fasn, Slc2a4, Ifit1, H2-K1, Ccng1, Fmo3, Serinc1, Rab5c, Lgals3, Serpina3n, Rab18, Cfd, Ubl3, Ucp1, Mid1ip1, Dcn, Actb, Itgb1, Cp, Lmntd1, Mgst1, Abca1, Ltbp2, Csde1,
Inppl1, Tmem45b, Acsl1, Axl, Mgp, Bpifb1, Tgfbr2, Hsd17b12, Cidec, Retn, Gpd1, Calr, Bkgd, Ace, Pfn1, Aldob, Ifitm3, C1qb, Hspg2, Inmt, Agpat2, Bdh1, Sdhc, Nceh1, Cytl1,
Sod3, H2-D1, Pla2g7, Cbr2, Jchain, Mapre3, Acta2, Psap, Ccl8, Scgb1a1, App, Tspan7, Sftpc, Selenow, Sln, Myl7, AU040972, Igfbp7, Fcer1g, Tecr, Cebpa, Mfap4, Srebf1, Pglyrp1, Tnxb,
Mybphl, Ctss, Arhgap5, Acly, Ifi27l2a, Kcnj11, Otop1, Dkk3, Slc25a1, Cxcl14, Reg3g, Lum, Adipoq, Plac8, Slamf9, Pcp4l1
